# BRD-A87719232_-666_MCF7_6.0_h_10.0_um

Organism: Homo sapiens
Source: Harmonizome dataset LINCS L1000 CMAP Signatures of Differentially Expressed Genes for Small Molecules
Set type: small molecule perturbation
Association: gene-small molecule associations by differential expression of gene following small molecule perturbation
Measurement: gene expression by L1000 assay

Increased expression (54):
HS3ST1 RGS2 NXN SCGB2A1 S100A9 RARRES1 LOX TPM2 PLK2 SLPI KCNJ2 HILPDA FAM30A SPRR1B SPON1 KRT6A KRT5 TM4SF1 PXDN TPM4 TRDV3 SCGB2A2 SPRR1A VTCN1 COL4A5
LPAR1 H1-2 ME1 SLC25A14 IMPA2 COL3A1 SCGB1D2 CHI3L1 IFITM1 FABP5 S100A8 GUSBP3 TNFSF10 GABRP HOPX CYB5A TRD S100A2 AUTS2 GALNT14 KRT6B PERP ADM CLCA2 SSBP2
CSTA 1060P11.3 PTPN13 RBPMS

Decreased expression (31):
ABAT, ADGRG6, AGT, ASCL1, BTG2, CCDC47, CCL20, CFD, CORO1A, CRISPLD2, CSRP1, ELF1, FAM107A, GPM6B, ICAM2, IGF1R, IL6ST, LGALS3BP, LGALS4, MSMB, NGRN, OLFM4, PKN2, PLPP3, SLC39A6,
SPINK1, SRGN, SRPX, TFF1, TPR, WASHC4
